Organism: Rattus norvegicus
Source: Enrichr library TG GATES 2020
Set type: genes differentially expressed in rat or human cells and tissues after a compound
Resource: https://toxico.nibiohn.go.jp/english/

Genes (370):
Aass, Abcb1a, Abcc2, Abcd3, Abcg5, Abcg8, Ablim1, Ablim3, Acer2, Acmsd, Acp5, Adamts7, Adamts9, Adipor2, Akr1c3l1, Akr7a3, Aldh1a1, Aldh1b1, Aldoa, Amacr, Ankrd37, Anks4b, Anpep, Aopep, Aplp1,
Apol11a, Aqp8, Por, Arhgap24, Arhgap42, Arhgef19, Arhgef26, Arl11, Arrdc4, Asl, Atf4, Atp1b1, Atp23, Atp2b2, Bambi, Baz1a, Bcar1, Bcl6, Bdh1, Bex3, Bmf, C11h3orf70, C1qb, C2cd2l, C5ar1,
C5l1, Calhm6, Carhsp1, Ccdc117, Ccl21, Ccnb2, Ccnd1, Ccr5, Cd200r1l, CD244A, Cd86, Cdc20, Cdip1, Cdk14, Cdkn3, Cebpb, Cenpm, Cep70, Cers6, Cgn, Chd7, Chordc1, Cimap1b, Cited2, Cldn25,
Clec14a, Clec7a, Clic2, Cln5, Col1a1, Col4a5, Coq10b, Coq8a, Crebl2, Crem, Crybg3, Cryl1, Csf1r, Cttnbp2nl, Cxcl1, Cxcl12, Cxcr4, Cybb, Cyp1a1, Cyp1a2, Cyp2f4, Cyp2t1, Cyp3a9, Cyp4a3, Dcakd,
Ddc, Dhfr, Dhrs3, Dlgap1, Dmxl1, Dnajc12, Dynlt3, Edc3, Edem1, Eif1a, Ell2, Elovl2, Entpd5, Ephx1, Esm1, Exph5, Ext1, Extl1, Fabp12, Fabp7, Fads1, Fads2, Fam117b, Fam135a, Fam174c,
Fbxo27, Fbxo5, Fdft1, Fermt2, Fgf1, Fgl2, Fkbp5, Fmo2, Fmo3, Fmo5, Fpgt, Fxyd6, Galc, Gas2, Gatm, Gclc, Ggta1, Gins4, Glrx, Gng2, Got1, Gpam, Gpnmb, Gpr146, Gprasp2,
Gprasp3, Grtp1, Gskip, Gsta3, Gstt2, Gucd1, Gucy1a1, Gucy1b2, Hacl1, Hdip1, Hes6, Hmg20a, Hmgcr, Hmgn3, Hpgd, Hsdl2, Hsph1, Id4, Ier3, Iftap, Il1r1, Il1rn, Il6r, Il6st, Il7r,
INF2Q, Inhba, Insig2, Ints2, Irag2, Irak3, Irf6, Irs3, Islr, Itpr1, Kank1, Khdrbs3, Kif20a, Kif21a, Kin, Klf10, Klf13, Klf6, Klf9, Knstrn, Laptm5, Lcmt1, Lhpp, Lims2, LOC102547700,
LOC102550606, LOC102550824, LOC501038, Loxl1, Lrg1, Lrrfip1, Ltbp4, Lurap1l, Ly75, Lysmd2, Maged1, Mapre2, Mapre3, Me1, Mertk, Mfhas1, Mfsd2a, Mgll, Mmd2, Mt2, Myc, N4bp2l1, NAIP3, Nbn, Nckap1l,
Ncoa3, Ndst1, Ndufaf4, Nectin2, Nnmt, Npas2, Nr0b2, Nr1h4, Nrbp2, Nrep, Nsdhl, Nt5e, Ntng1, Oaz2, Onecut1, Orm1, Osbpl11, Otulinl, Pak1ip1, Palmd, Paqr7, Paqr8, Pdgfrb, Pdk4, Pdzph1,
Pfkfb1, Pggt1b, Pla2g12a, Pla2g15, Pla2g2a, Pls1, Pnkd, Pnn, Pnpla3, Polg, Polg2, Pou6f1, Ppargc1b, Ppfibp2, Ppil4, Ppox, Ppp1r14a, Prkar2a, Prodh1, Prxl2b, Ptger3, Ptgr1, Pth1r, Ptpn1, Ptprd,
Ptprf, Ptprj, Pxylp1, Rab40b, Rabep1, Rapgef4, Rbm48, Rbms1, Rcan2, Rgs5, Rhobtb3, Rin2, Rmdn2, Rnf125, Rprm, Rps6ka3, Rwdd3, Saxo6, Scly, Sds, Serpina3n, Sgf29, Sgpl1, Shank2, Shf,
Sigmar1, Slbp, Slc13a4, Slc13a5, Slc16a10, Slc17a1, Slc19a2, Slc23a2, Slc25a15, Slc25a23, Slc34a2, Slc41a3, Slc4a4, Slc9a6, Smagp, Smchd1, Smim14, Smtn, Snx10, Soat1, Sod3, Sorl1, Sox4, Spata13, Sphk2,
Spink1, Spon2, Srgn, St3gal1, St3gal6, Stard13, Stat3, Steap3, Sult1c2a, Dst, Tbc1d31, Tceal1, Tent4a, Thoc5, Tlr7, Tlr8, Tmem144, Tmem150c, Tmx4, Tnfaip8, Tnfaip8l1, Tom1l2, Tor4a, Trib3, Trim36,
Tsc22d1, Tsku, Ttc8, Ubac1, Ubtd2, Ugdh, Unc5cl, Usp2, Veph1, Wasf1, Wasl, Wfdc21, Xiap, Xpnpep2, Zbtb20, Zfp639, Zfp800, Znrf1, Znrf2, Zscan5b

Set: 6hr mexiletine
